Organism: Homo sapiens
Source: Enrichr library LINCS L1000 Chem Pert
Set type: genes differentially expressed after treatment with a drug or compound
Resource: https://clue.io/

Up-regulated or higher (128):
ABCA5, AGR2, ALG13, ANKRD10, ARHGEF2, ATF3, ATF4, BACE2, BCL3, BHLHE40, BTG1, CADM1, CAPN3, CAPRIN2, CARS1, CBLB, CCDC92, CCDC93, CCL4, CCL5, CCL8, CCNB1IP1, CD55, CDKN2A, CHI3L1,
COL9A3, COMP, CRISP3, CROCCP2, CSNK2A2, CTSK, CXCL8, CYP1B1, DDIT3, DNAJB2, DUSP1, EFNA1, EZR, FAT1, FOSB, GABARAPL1, GNLY, GOLGA8A, GRB10, GSAP, GSE1, GZMA, HERC1, HERC6, HMOX1,
IDO1, IFI44L, IFRD1, ISG20, ITPR3, JUND, KDM3A, KDM5B, KIFAP3, KLF2, KLF5, KLF6, KLF9, KLHL21, KYNU, LOC100272216, MAFF, MFAP5, MXI1, N4BP2L2, NBPF10, NDRG1, NEAT1, NFIL3, NFKBIA,
NIBAN1, NPIPA1, NR4A2, NUPR1, OGT, OPTN, P4HA2, PARP6, PDE4DIP, PGGHG, PILRB, PKD1P1, PPP1R15A, PSPC1, PTPN2, RALGDS, RELB, RHOB, RIOK3, RRAGD, SAT1, SCYL3, SEMA3C, SERPINB1, SERPINE2,
SKIC3, SLC16A6, SNHG32, SOD2, SPAG9, SPG11, SQSTM1, STK26, STX1A, SULT1C2, SYNGR3, TAF1D, TCTA, TENT5A, TFAP2A, TMC5, TNFAIP2, TNFAIP3, TNIP1, TNPO1, TRPS1, TSC22D1, TSC22D3, TUBB2A, TUT7,
VPS13B, XIST, ZFP36

Down-regulated or lower (129):
ACAT2, ADI1, ADIRF, ANPEP, ARHGDIB, ASF1B, AURKA, AURKB, BCHE, BDH1, BIRC5, CAV2, CBX3, CCNA2, CCNB1, CCNE2, CD93, CDC25A, CDC6, CDCA3, CDK1, CDKN3, CENPA, CFI, CLDN5,
CTNNAL1, CXCR4, CYB5A, CYP4B1, DDIT4, DHRS2, DLGAP5, DSCC1, DTL, E2F8, FABP4, FABP6, FBXO5, FEN1, GINS1, GINS2, GLIPR1, GMNN, GPX1, H2AX, H4C3, HADH, HELLS, HEY1, HMGB2,
HMGB3, HSPA14, IARS2, IGFBP2, KCTD12, KIF11, KIF20A, LAPTM5, LBR, LMNB1, LMO2, LRRC17, MAD2L1, MCAM, MCM10, MCM4, MKI67, MYBL2, MYCBP, MYH10, NAT1, NCAPG2, NEK2, NETO2, NNMT,
NR2F2, NRGN, NUSAP1, OIP5, PARP1, PBK, PCLAF, PCNA, PECAM1, PLAC8, PLK1, POLE2, PPARG, PSMC3, PSPH, PSRC1, PXMP2, RFC3, RFC5, RGS5, RNASEH2A, RPA3, RRM2, S100A4, SCNN1A,
SELENOT, SEPHS1, SERPINA3, SGK1, SHCBP1, SIVA1, SKP2, SNRNP25, SNRPG, SORL1, SPARC, SPARCL1, SPC25, SPINK4, SRGN, STMN1, TFDP1, TFRC, THBS1, TMPO, TMT1A, TNFRSF21, TOP2A, TUBB, TUBG1,
TYMS, UNG, WT1, ZWINT

Gene set: LJP006 A375 24H-GSK-2126458-10
